Organism: Homo sapiens
Source: Enrichr library Drug Perturbations from GEO
Set type: genes differentially expressed after treatment with a drug or compound
Resource: http://www.ncbi.nlm.nih.gov/geo/

Up-regulated or higher (277):
ABCC3, ACADVL, ACTB, AHCY, ALDH2, ALDH3A1, ALDOA, ANXA5, AP2M1, APOH, ARL6IP1, ARL6IP5, ARPC1A, ARPC3, ATP5MC2, ATP5ME, ATP5MG, ATP5MJ, ATP5MK, ATP5PD, ATP5PF, ATRAID, BANF1, BCAP31, BLVRB,
BSG, BTF3, BUD23, C19orf33, C19orf53, CAPNS1, CCNB1IP1, CCNI, CCT3, CD99, CDIPT, CDK5RAP3, CEACAM6, CETN2, CFD, CFL1, CHCHD10, CHCHD2, CHMP2A, CHP1, CKS1B, COPZ1, COX5B, COX6B1, COX6C,
COX7A2, COX7B, COX7C, COXFA4, CREG1, CRYZ, CS, CTSL, CYP24A1, CYSTM1, DAD1, DBI, DDOST, DHRS3, DSTN, DYNLT3, ECH1, EDF1, EEF1A2, EEF1B2, EEF1D, EIF3CL, EIF3E, EIF3G, EIF3H,
EIF3I, EIF3K, EIF3L, ELOB, EMP3, EPHX1, ETFA, ETFB, FADS1, FAU, FCGBP, FGL1, FTH1, FUCA2, G6PD, GABARAPL2, GAPDH, GDI2, GHITM, GLO1, GNG11, GPI, GPX1, GPX4, GRN,
GSTP1, HACD3, HADHA, HADHB, HDAC1, HEBP2, HEXB, HLA-DMB, HNRNPC, HSBP1, HSD17B10, HSD17B11, HSP90AA1, HSPB1, IFITM2, IGBP1, IGFBP4, INSL4, KDELR1, KHDC4, KRT81, LAMB1, LAPTM4B, LGALS1, LGMN,
LRP11, LTA4H, LYPLA1, MMGT1, MMP7, MRPL33, MRPS21, MSN, MTCH1, MUC5B, MYL6, NACA, NAP1L1, NAXE, NDUFA1, NDUFA13, NDUFA3, NDUFA9, NDUFB10, NDUFB11, NDUFS5, NDUFS6, NDUFV2, NEDD8, NHP2,
NIT2, NME1, NOP53, NPC2, NQO1, NSA2, NSMCE1, OAZ1, OST4, PABPC3, PARK7, PCBD1, PDIA6, PDZD11, PEBP1, PFDN5, PGRMC1, PHB2, PHYH, PIH1D1, PKM, POLR2I, POLR2J, PPIB, PRDX5,
PRDX6, PRSS23, PSMA1, PSMA6, PSMB3, PSMB6, PSMD8, PSME1, PSME2, PTMAP5, PTRHD1, QARS, RAB13, RACK1, RBX1, RCN1, RFK, RNASE4, RNASEK, RPL11, RPL13, RPL13AP6, RPL14, RPL17, RPL19,
RPL21, RPL22, RPL23, RPL23A, RPL24, RPL26, RPL29, RPL3, RPL31, RPL32, RPL36, RPL36A, RPL4, RPL6, RPL7A, RPL8, RPL9, RPLP0P6, RPN1, RPS14P3, RPS15, RPS17, RPS25, RPS27L, RPS3,
RPS3A, RPS4Y1, RPS7, RPS8, RPS9, RTN3, S100A4, SAT1, SCP2, SEC31B, SELENOF, SH3BGRL, SLC16A4, SLC25A6, SLIRP, SND1, SNHG29, SNHG6, SNRPD2, SNRPD3, SOD1, SPATA20, SRP14, SRPX, STOML2,
TALDO1, TFPI2, TGFBI, TM4SF20, TM4SF4, TMED2, TMEM147, TMEM205, TMEM256, TMSB10, TMSB4X, TOMM20, TRAPPC1, TRAPPC6A, TSPAN4, TXN, UBA52, UFC1, UQCRB, UQCRC1, UQCRC2, UQCRH, UXT, VKORC1, WDR83OS,
YBX1, ZNHIT1

Down-regulated or lower (323):
ACBD3 ACTG1 ADM ADNP AFG3L2 AGTR1 AHR AIMP2 AKR1B10 AKR1C2 AKR1C3 ALX1 AMIGO2 ANKRD27 APEX1 ARCN1 ARF4 ARF6 ARHGAP12 ASNS ATF4 ATOSA AVPI1 BAG3 BAMBI
BASP1 BDNF BHLHE40 BIRC2 BTG1 C14orf119 CALM2 CBX4 CCDC12 CCNG1 CCT2 CDC25B CDK7 CDKN1B CEBPB CEBPG CEBPZ CHSY1 CLK1 CLTC CSNK1D CTBP2 CTCF DCAF6 DDIT3
DDIT4 DDX1 DDX21 DDX3X DDX47 DDX5 DEDD2 DHX15 DHX32 DIABLO DKK1 DNAJA1 DNAJA3 DNAJB1 DNAJB9 DNTTIP2 DUSP1 DUSP4 DUSP5 E2F6 EAPP EDN1 EEF1A1P9 EGLN1 EIF1
EIF2S2 EIF3A EIF4A1 EIF4A2 EIF4A3 ELF3 EPS8 ERRFI1 ETF1 F8A1 FADD FAM107B FAM220A FASTKD3 FASTKD5 FLRT3 FNDC3B FNTA FOXQ1 FSAF1 FTL GADD45A GARS1 GCNT3 GDF15
GEMIN6 GLIS2 GNA13 GNL3 GOLGA5 GOLPH3 GOLPH3L GORASP2 GPCPD1 GRAMD1B GTF2B H3-3B HEIH HERPUD1 HHEX HIF1A HILPDA HSP90AB1 HSPA8 IARS1 ID1 ID2 ID3 IER2 IER3
IER5 IER5L IGFBP3 IMP3 INAVA IRF2BP2 IRF2BPL IRS2 KCNJ2 KIAA0232 KLF10 KLF5 KLHDC2 KPNA2 KRCC1 LHFPL2 LHX8 LINC00473 LYSMD3 MAK16 MAPK6 MAT2A MEIS2 METTL23 MFHAS1
MID1 MIR21 MIS12 MISP MLPH MMADHC MORF4L2 MPHOSPH10 MRFAP1L1 MRPL10 MRPL15 MT-CO1 MT-CO2 MT-ND2 MT-ND3 MT-ND4 MTHFD2 MTUS1 MYC NANP NBPF14 NCOA4 NCOA7 NDEL1 NDUFAB1
NEDD9 NET1 NFKBIA NMD3 NNMT NOB1 NOL11 NOP16 NOP58 NORAD NPM1 NR3C1 NRIP1 NTS NUAK2 NUFIP2 NUP35 NXT1 ODC1 PCBP1 PCNA PDE4B PDE4D PDK4 PFKFB3
PHF23 PKDCC PLA2G4A PLCXD1 PLK2 PNRC1 PPP1CC PPP1R15B PPP1R8 PRAG1 PRAME PSAT1 PSMC6 PSMD12 PSMG2 PTGS2 PTPRO PTRH2 PUM1 PUM2 RAB5A RAN RARS1 RBM23 RDH14
RGS2 RHOBTB1 RHPN2 RIN2 RND3 RNF111 RNF113A RNF139 RNF145 RNF19A RNF4 RPL39 RRAGA RRS1 RSL24D1 RSRC2 RTL6 SCAF8 SEC24B SELENOS SEPHS2 SGK1 SHOC2 SIK1 SIRT1
SLC30A1 SLC38A2 SLC3A2 SLC7A5 SLK SMIM15 SMIM26 SMNDC1 SOX4 SRP19 SRP68 SRSF3 SRSF7 SRXN1 SSR2 STARD7 STEAP1 TAF7 TBK1 TCIM TDP2 TENT5A TGFBR2 TGIF1 TIPARP
TJP1 TNFRSF1A TNS3 TOB1 TOX3 TRA2B TRIAP1 TRIB3 TRIM16 TRIM28 TRMT10C TSC22D1 TSKU TSPYL5 TUBA1A TUBA1B TUBA1C TUBB TUBB2A TUBB3 TUBB4B TXNIP TXNRD1 UBB UBC
UQCRFS1 USP3 UTP3 VEZF1 WAC WDR82 XBP1 XPOT YTHDF1 YTHDF2 YTHDF3 YWHAG ZBED5 ZC3H11A ZCCHC8 ZFAND5 ZFP36 ZNF146 ZNF217 ZNF281 ZNF286B ZNRF3 ZSWIM6

Gene list: actinomycin D 2019 human GSE6400 sample 3098
Study: GSE6400
